Ciclopirox_NCI-H2347
Homo sapiens, Harmonizome dataset Tahoe Therapeutics Tahoe 100M Perturbation Atlas

Ciclopirox perturbation in NCI-H2347 cell line (Tahoe Therapeutics)

Set type: drug perturbation
Association: gene-drug perturbation associations by differential expression of gene following drug perturbation
Measurement: gene expression by RNA-seq

Increased expression (100):
HSP90AA1, NDRG1, PABPC1, FTL, MSN, IGFBP3, CTNNB1, MT2A, GAPDH, GPRC5A, ITGA2, TSC22D2, IFI27, RCOR1, RBM25, TXNIP, AKAP13, HNRNPA1, G0S2, FNDC3B, CCNL1, MYH9, LAMB3, POTEF, PTK2,
MYO6, RPS12, PRRC2C, SMURF1, ZFP36L1, UBC, WSB1, KDM6A, MCL1, MACF1, CLDN4, KTN1, PTPN12, JUP, SREK1, HLA-B, NUCKS1, FHIP1A, KMT2C, ENO2, SETD5, RALGPS2, ACTG1, HMGA1, TOP2A,
APLP2, PCBP2, H3-3B, TMF1, EIF4G2, ATP2B4, B4GALT5, EIF5, ESRP1, UBA6, RNF145, FAM3C, MYO5B, PLEKHA5, PLOD2, BBX, ERBIN, VEZT, TMEM165, PELI1, SAMD12, TRIO, ADAM9, TUBB4B, RASA2,
EPS8, WAC, PARD3, TPM3, CHD1, RPL37, CALM1, SEMA3B, UBE2E1, B2M, CSTB, ITGAV, RAD51B, ELF3, DUSP5, BCL2L1, RPL9, BRD2, RAB6A, CTNND1, NOTCH2, ARRDC3, ADM, P4HB, NRIP1

Decreased expression (100):
HSPA5 HSP90B1 FN1 CANX AHNAK YWHAZ RPL34 TMSB10 RPLP1 RPL35A TMSB4X PTMA RAD21 NAMPT ANXA2 TM4SF1 HDLBP ARF1 TPM4 CCND1 TKT SQSTM1 GNAS PJA2 LMO7
RPL4 PARP14 CD55 KDM3A RPL8 TPT1 TFRC S100A10 DCBLD2 TMEM263 NPM1 ATP1B1 SLC38A1 PGK1 SH3KBP1 RPS6 TMEM123 FTH1 RPL6 ARL6IP1 PDIA4 AHNAK2 SLC5A3 IFRD1 SCD
KRT18 ASPH RPS8 CRABP2 ARHGAP5 PLAU HMGB2 CALU ENO1 RPL38 HMGB1 BHLHE40 RPS27A COPB1 RAB1A RACK1 GARS1 CAPN2 ABTB2 IQGAP1 YBX1 CXCL8 NCOA7 ZNF217 SPTBN1
LOC112694756 INPP5F COPB2 BZW1 MAP4 ERC2 MARCHF6 DSG2 SAMD4A FUT8 TNFRSF10B STK17A RPL32 SF3B1 PHF3 IER3 RAB1B ZC3H11A GNB1 VIM DEK DSPP STAT1 EREG IFIH1
